Organism: Homo sapiens
Source: Harmonizome dataset LINCS L1000 CMAP Signatures of Differentially Expressed Genes for Small Molecules
Set type: small molecule perturbation
Association: gene-small molecule associations by differential expression of gene following small molecule perturbation
Measurement: gene expression by L1000 assay

Increased expression (146):
ADH1B, CCN1, SLC25A14, NELFE, H4C8, PROM1, LCN2, FAM171A1, ANXA3, SLIT2, TIMP3, DUSP5, S100A9, 1060P11.3, LRPAP1, H1-2, SPINK1, NRCAM, CARMIL1, ANGPT1, BCL3, ACTG2, ARF3, C7, LSR,
CAP1, IFI6, TOX3, INHBA, IFI27, CAV2, IFT57, FOXO4, ETNK1, GSDMB, S100P, CSRP1, HSPA1A, KIF5C, SEPHS2, NEDD9, RBP4, ADGRL2, PEG10, NFIB, DCTN3, TSPAN13, IGHM, CXCL8, CHRDL1,
BTG1, CYFIP2, STK26, MAN2B1, SKIC2, HMGCS1, AKAP12, NFIL3, ALDH1A2, MIR22HG, EFNB2, STXBP1, DHRS2, CD24, REG1B, PALLD, ATF3, LGALS4, IFI30, DACH1, TMEM100, ELOVL5, STX3, NCAM1, ID4,
LGR4, GNAI2, HSPB8, ORMDL2, MAPKAPK5, TAC1, VAT1, TIPARP, TOMM70, ASMTL, ADAMTS5, NUP98, ARPP21, ATP6V0D1, TUBB2B, BAMBI, CDKN1A, CITED2, TCFL5, YWHAZ, KCNK1, ATP6V1D, MAN1A1, OLFM4, KIAA0040,
ADAMTS1, EDNRB, SULT1C2, VNN1, GULP1, DRAP1, TNC, PLA2G2A, PCP4, PTGER4, PRSS3, CD47, SPON1, C2CD2L, CETN2, FLNA, SLC26A3, CCND3, FAR2, PRKAR2B, CCNG2, SORBS1, THAP12, PCK1, EZR,
TUBB2A, SEMA6A, HLA-DQB1, CEACAM6, SGCE, TXNRD1, TBX3, INSM1, CALM1, CCDC85B, GRN, G0S2, TMSB15A, GRWD1, ADAM10, FAM117A, HLA-DQA1, TPD52, TCIM, ARHGAP29, PLA2G15

Decreased expression (94):
ABLIM1 ACOX2 ADCY3 ADI1 ALDH5A1 ANXA1 APLP2 APOBEC3B CA12 CALR CCNB2 CCNE2 CFH CILP COL11A1 COL1A2 COL3A1 COL5A2 COMT COPS7A CX3CR1 CXCL10 CXCL9 EEF1A2 EIF4A1
EIF5 EPCAM EPN2 EREG ESR1 FBN1 FCGR1BP FOLR1 GAMT GPX1 GTF3A GUSBP11 HDDC2 HMGA2 HOXB2 HOXB6 HOXB7 HSPB1 ID1 IDO1 ITGB5 JADE2 KAT6B KEAP1 LOXL1
MAPKAPK3 MLPH MRPS2 MUC16 MUC5B N4BP2L2 NNT NT5E P4HTM PCBD1 PCLAF PDGFRA PLEKHJ1 PLPP2 POLE2 PON2 PPIC PTK2 S100A4 SCGB1D2 SCGB2A1 SERPINA1 SH3YL1 SLC2A4RG SLC35F2
SLC5A3 SORBS3 SPARC SPOCK1 SPR SRSF7 STEAP3 TBC1D9B TEAD4 TFDP1 TLCD3A TNNC1 TNS3 TP53I3 TYMS UBE2E3 YBX3 ZBTB38 ZMYM2

Set: BRD-K17743125_belinostat_PC3_24_h_1.11_um
